GSE100316_7_v_2_mtor_mouse
Mus musculus (genes given as human orthologs), Harmonizome dataset RummaGEO Gene Perturbation Signatures

lung inflammatory dcs wt /variation wild type littermate house dust mite (hdm) treated d17 hdm vs lung inflammatory dcs ko /variation mtor {delta}apc house dust mite (hdm) treated d17 hdm mtor{delta}apc (RummaGEO, )

Study: GSE100316
Link: https://rummageo.com/term-search?q=GSE100316
Set type: gene perturbation
Association: gene-gene perturbation associations by differential expression of genes across RNA-seq samples from NCBI GEO
Measurement: gene expression by RNA-seq

Increased expression (26):
ASS1 CD200R1 COX7A2L EEF1A1 EEF1B2 EEF2 EIF3E EIF3F EIF3H EIF4B FTH1 HAMP HOPX ITGAD MGARP MMP12 MSANTD3 NPM1 PABPC1 PLCB4 PRDX5 RPL23 RPL3 RPL4 RPL7
ZNF292
